Organism: Homo sapiens
Source: Enrichr library Sciplex Drug Perturbation Signatures 2025
Set type: genes differentially expressed after treatment with a drug or compound
Resource: https://jaspar.elixir.no/

Up-regulated or higher (500):
ABCC1, ABCE1, ACACA, ACAD10, ACLY, ACSL3, ACTG1, ACTN4, ADAR, ADAT1, ADD2, ADGRG6, AFTPH, AGFG1, AGR2, AHCYL1, AHR, AKAP8L, AKR1B10, AKR1C1, AKR1C2, AKR1C3, ALDH3A1, ALG13, ALS2,
ANAPC11, ANKH, ANKRD17, ANXA1, AOPEP, AP3B1, ARB2A, AREG, ARFIP2, ARHGAP21, ARHGAP32, ARL6IP1, ARPC3, ARRB1, ASCC1, ASXL2, ATAD5, ATF7IP, ATP2B1, ATP6V0A2, ATXN10, ATXN7, ATXN7L1, B3GALNT2, BARD1,
BAZ1A, BAZ2A, BBIP1, BCAR3, BCR, BICC1, BICD1, BMP6, BNIP2, C1S, CAMKMT, CAP1, CAPNS1, CAPRIN1, CAVIN1, CCAR1, CCDC137, CCDC150, CCNT1, CCNY, CCT3, CCT7, CD151, CD59, CDC25C,
CDIN1, CDK12, CDK17, CDK8, CEACAM5, CEACAM6, CEMIP, CEMIP2, CENPF, CENPH, CEP128, CEP295, CERT1, CFAP44, CFDP1, CHCHD3, CLASP2, CLINT1, CLN6, CLTC, CLU, CMIP, CNOT4, CNTN1, COL27A1,
COQ9, CORO1B, COX6A1, COX7A2, COX8A, CPNE4, CREBBP, CTNNA1, CUEDC1, CXXC1, CYP20A1, CYP4F11, CYRIB, DCAF12, DCAF13, DCAF7, DDI2, DDX17, DDX56, DENND5B, DHCR7, DIAPH1, DIAPH2, DLG1, DNAJC1,
DNM3, DOCK7, DSCAM, DTNBP1, E2F3, EBF1, ECT2, EDF1, EEF2K, EEPD1, EGFR, EHMT2, ELOF1, ELOVL6, ENO1, ENTPD4, EPHX1, ERC1, ERCC3, ERCC6L2, EREG, EVPL, EXOC6B, EXOSC2, FADS2,
FAM13B, FAM149B1, FARSB, FBXO17, FBXO34, FBXO38, FBXW7, FDPS, FGFR1OP2, FHIP2A, FIGN, FKBP14, FNBP4, FOXA2, FTH1, FTL, FTO, FXR1, GAPDH, GATAD2B, GBE1, GCLC, GFOD2, GGA3, GIGYF2,
GLI2, GLRX, GLYR1, GOLM2, GOSR1, GPATCH4, GPR39, GPX2, GSTCD, GTF2F2, H3-3B, HECTD1, HECW1, HELB, HELLS, HIBADH, HIBCH, HJURP, HM13, HMMR, HNF1A, HNRNPDL, HNRNPLL, HOOK2, HORMAD1,
HSP90AA1, HSP90AB1, HSPG2, IDE, IGF1R, IKBIP, ILF3, IQCK, IQGAP1, ITGA3, JMY, JPT2, JUP, KANK2, KAT6B, KDM3B, KDM4C, KDM6A, KHDC4, KIAA1671, KIF18A, KIF21A, KIF23, KIF2A, KLHL5,
KMT2C, KPNA2, KPNB1, KRT18, KRT7, KRT8, LBR, LHFPL2, LMNA, LMNB1, LPP, LRBA, LRIG1, LRP11, LYRM7, MACF1, MACROH2A1, MAD1L1, MAGI3, MAML2, MAP3K1, MAP4, MAP7, MAST2, MBNL1,
MBNL2, MCTP1, MED13L, METTL2A, MGAT5, MGST1, MLEC, MOSMO, MPG, MPHOSPH10, MPRIP, MRPL12, MRPS34, MTFMT, MTMR6, MYEOV, MYO18A, MYO1B, MYO9A, NAA38, NAE1, NCAPD2, NCKAP1, NCOA2, NCOA3,
NDUFB11, NEB, NEBL, NEMF, NF2, NFIB, NHSL1, NPM1, NR2F6, NR6A1, NRIP1, NSD3, NUCB1, NUCKS1, NUDC, NUDCD1, NUP133, NUP205, NVL, OSBP, OST4, PA2G4, PAFAH1B1, PAPPA, PARD3,
PBRM1, PCSK6, PCSK7, PDE4B, PDE4D, PDIA6, PGP, PHF14, PHF20L1, PHGDH, PIGU, PIR, PITPNM2, PKM, PKN2, PLCE1, PLEC, PLXNB2, PNPT1, POLE, POLK, PPFIBP1, PPM1G, PPM1H, PPP1CA,
PPP1R7, PPP3CA, PPP6C, PPP6R2, PRAG1, PRC1, PRDX1, PRKCA, PRKCE, PRKCI, PRKD2, PRMT3, PRP4K, PRPF40A, PRRC2B, PSD3, PSMB6, PSMD13, PTK2, PTMA, PTMS, PTOV1, PTPRA, PTPRJ, PUS7,
RAB10, RAB7A, RAD21, RAD51B, RAN, RAP1GAP, RARS2, RBBP4, RBBP7, RBFOX3, RBM47, RBMS2, RBPMS, RCOR1, REV3L, RFX1, RIPK2, RNF145, RNGTT, RPL27A, RPL31, RPL32, RPL38, RPL7, RPL8,
RPLP2, RPS12, RPS17, RPS2, RPS21, RPS24, RPS6KC1, RREB1, RRP7A, RSBN1L, RTN4, RTTN, S100A10, S100A11, S100A4, S100A6, SBF2, SCD, SCFD2, SCN9A, SEC11A, SEC16A, SEC23A, SELENOI, SEPTIN7,
SERPINE1, SF3B3, SFT2D2, SGCD, SH3KBP1, SIPA1L3, SKAP2, SLC12A2, SLC25A13, SLC25A21, SLC25A5, SLC30A9, SLC35B4, SLC35F3, SLC38A6, SLC3A2, SLC4A2, SLC5A6, SLC7A7, SLCO3A1, SMAD3, SMAD5, SMYD3, SNAPC1, SNRNP40,
SNRPD2, SNX7, SPICE1, SPIDR, SPPL3, SPSB1, SREBF2, SRFBP1, SRGAP2, SSH2, ST7L, STXBP4, SYNE2, SYNGR2, SYTL2, TACC2, TAPBP, TBC1D4, TCERG1, TCF7L2, TECPR1, TFB1M, TGFB2, TGFBR2, TGIF1,
THADA, TIMM44, TK1, TLN1, TMCC1, TMEM41A, TMEM41B, TMEM87B, TMPO, TMSB10, TMX1, TNFSF15, TNRC18, TOB1, TOP2A, TRABD, TRAP1, TRAPPC9, TRIM56, TSPAN15, TTBK2, TUBB, TUBB4B, UBAP2, UBB,
UBL4A, UBR1, UBR3, UBR5, UNC93B1, UQCRC2, UTRN, VMP1, VOPP1, VPS53, WAC, WASF1, WDR35, WWC1, WWTR1, XPO1, ZBTB7A, ZC3H4, ZFP36L2, ZFR, ZNF609, ZNF611, ZNF652, ZNF765, ZRANB3

Down-regulated or lower (499):
ABCC2, ABCC3, ABCC4, ABHD3, ABL2, ABR, ABTB2, ABTB3, ACIN1, ACTN1, AFAP1, AFF4, AGAP1, AHCYL2, AHI1, AHNAK, AKAP12, AKT3, ALCAM, ALDH1A1, ALDH3B1, ALG8, ALMS1, AMIGO2, ANK3,
ANKRD44, ANO5, ANXA4, APPBP2, APRT, AQR, ARFGAP3, ARFGEF1, ARHGAP26, ARHGAP35, ARHGAP5, ARHGEF12, ARHGEF28, ARID2, ARIH1, ARL15, ARMH3, ASH1L, ATAD2B, ATE1, ATOSA, ATP2A2, ATRX, ATXN3, AVL9,
AVPI1, B4GALT1, BAIAP2L1, BBX, BCAS3, BIRC6, BLTP2, BMPR1B, BRD4, BRD7, C5, CA12, CACNA1D, CACNA2D1, CACNG8, CAMSAP2, CASK, CDC42BPB, CDC42EP4, CDC73, CDK19, CEP112, CEP78, CERS6, CHD1L,
CHD9, CHKA, CHST11, CLIP1, CLSTN1, CNKSR2, CNKSR3, CNOT10, CNTNAP3B, COL4A3, COL4A4, CPLANE1, CPLX2, CRK, CRLF3, CSGALNACT1, CTPS2, CTSA, CTSD, CYP24A1, CYSTM1, DBF4B, DCAF5, DCBLD2, DDX46,
DDX5, DENND1A, DENND4C, DGUOK, DHX57, DICER1, DIP2B, DLGAP3, DNAAF9, DNAH14, DNAJB14, DNAJC16, DNM1L, DOCK1, DOCK4, DOCK5, DOCK9, DPP8, DTNB, DYM, DYRK1A, EDEM3, EFNA5, EGLN1, EHBP1,
EIF1, EIF2S2, ELF3, EML2, EML4, EP300, EPB41, EPB41L2, EPB41L5, ERCC1, ETF1, EVA1C, EXOC6, FAM107B, FAM133B, FANCC, FAT1, FBL, FBXL18, FBXO42, FBXW11, FGA, FGB, FGFR1, FHIT,
FLNA, FMNL2, FN1, FNDC3A, FNDC3B, FOSL1, FOXJ3, FOXK2, FOXN2, FOXP1, FRMD3, FRYL, FYCO1, FZR1, GABRB3, GALK2, GALNT10, GALNT11, GCC2, GCLM, GDNF, GFM1, GFPT1, GLIS3, GNE,
GOLGA4, GOLGB1, GPBP1, GPC6, GPCPD1, GRAMD1A, GRAMD1B, GSPT1, GSR, GTF2IRD1, GTF3C2, HADHA, HADHB, HDAC8, HEATR5A, HECTD4, HIF1A, HIPK2, HIPK3, HKDC1, HNRNPC, HOMER2, HP1BP3, HPRT1, HSD17B11,
HSP90B1, HSPA8, IARS1, IFT43, IGF2BP3, IGFBP3, ILKAP, ITGAV, ITSN2, JMJD1C, KATNIP, KCMF1, KCNJ14, KDM4B, KDM5B, KIF1B, KIFC3, KRT81, LARS2, LATS2, LDHA, LGALS12, LGR4, LLGL2, LPGAT1,
LRMDA, LRP1B, LRP6, LRPPRC, LRRFIP1, LRRFIP2, LRRK1, LSM14A, LTAP1, MACROD2, MAP1B, MAP2K5, MAP3K2, MAPK1IP1L, MARCHF5, MBTPS2, MCM9, MCU, MED29, MEGF9, METAP2, MGA, MGLL, MIDEAS, MIPOL1,
MLPH, MPP3, MSI2, MTMR12, MTUS1, MUC5B, MYADM, MYCBP2, MYO15B, MYO19, MYO1D, MYO5C, NAP1L1, NBEA, NBEAL1, NBPF15, NCOA6, NCOA7, NEDD4, NEK7, NEO1, NETO2, NFAT5, NFX1, NIN,
NINL, NOP56, NOP58, NPEPPS, NR1D2, NR2C2, NR3C1, NR4A2, NRG1, NRP1, NSMAF, NSMCE2, NT5C2, NUDT19, NUFIP2, OGFOD3, OPHN1, OSMR, P4HB, PABPC1, PAN3, PANK3, PAPOLA, PARD3B, PARD6B,
PARVA, PATJ, PBX1, PCCA, PCM1, PCNX1, PCNX4, PDE7A, PDE8A, PDK4, PDXDC1, PDZD8, PEAK1, PERP, PGRMC1, PHF3, PHTF1, PIAS1, PLCB4, PLS3, PMM2, POLA1, POLR1A, PPARG, PPP1R12B,
PPP1R21, PPP2R3C, PPP6R3, PRELID2, PRPF3, PTGR1, PTPN13, PTPN6, PTPRF, PTPRG, PTPRK, PUM2, RAB11FIP1, RAB1A, RABGAP1, RACK1, RAI14, RALGAPA1, RAP1B, RAPH1, RARS1, RB1CC1, RBM23, RBM39, RBM6,
RC3H1, RC3H2, RDX, REEP3, RERE, RESF1, RHBDD1, RHEB, RHPN2, RNASEK, RNF103-CHMP3, RNF149, RNF19A, RPL13A, RPL15, RPL18, RPL23, RPLP0, RPLP1, RPN1, RPRD1A, RPS16, RPS19, RPS5, RPS9,
RRBP1, RRP1B, RTN3, RUSC2, SACS, SATB2, SCAI, SCFD1, SEC22A, SEC24A, SEL1L3, SEPTIN6, SETD5, SEZ6L2, SFSWAP, SH3D19, SH3RF1, SHLD2, SIK3, SLC22A3, SLC23A1, SLC25A2, SLC2A13, SLC2A3, SLC39A11,
SLC6A4, SLC9A7, SLTM, SMAD2, SMARCC2, SMC6, SMOC1, SMYD4, SNTB2, SOAT1, SOX9, SPAG9, SPG7, ST3GAL3, ST6GAL2, STIL, STIM1, STRN3, SUCLG1, SUMO2, SUPT5H, SYAP1, SYNJ2, TAF15, TALDO1,
TANGO6, TBC1D8, TBL1X, TBL1XR1, TCF12, TENM3, TFPI, TFPI2, THOC2, THRAP3, THRB, THSD4, THSD7A, TLK1, TMEM117, TMEM245, TMEM267, TMEM87A, TMOD3, TNFAIP8, TNPO1, TNRC6B, TOM1L1, TP53, TPD52,
TPR, TRA2A, TRIP11, TRPM7, TTC28, TXNRD1, UBAP1, UBC, UBE2G1, UBE3A, UBE4A, UBR4, UBXN2A, UCHL1, UEVLD, UGGT1, UNC5D, URI1, USP3, USP32, USP34, USP36, USP42, USP8, VASP,
VCAN, VCP, VIM, VKORC1L1, VPS54, VTI1A, WASF2, WDR43, WDR44, WWOX, XIAP, YAF2, YWHAE, ZBTB20, ZFAND3, ZFAND6, ZFYVE9, ZMYM2, ZNF207, ZNF331, ZNF507, ZNF518A, ZNRF1, ZSWIM6

Gene set: A549 THIOTEPA 100NM 24H
